Gene list: CPC006 MCF7 24H-r406-10.0
Species: Homo sapiens
Database: Enrichr library LINCS L1000 Chem Pert
Set type: genes differentially expressed after treatment with a drug or compound
Resource: https://clue.io/

Up-regulated or higher (26):
- USP22 (ubiquitin specific peptidase 22)
- ATRX (ATRX chromatin remodeler)
- TEAD3 (TEA domain transcription factor 3)
- RAD50 (RAD50 double strand break repair protein)
- EPHB1 (EPH receptor B1)
- KLK8 (kallikrein related peptidase 8)
- CLEC1B (C-type lectin domain family 1 member B)
- DUSP7 (dual specificity phosphatase 7)
- ABCC3 (ATP binding cassette subfamily C member 3)
- ARL3 (ARF like GTPase 3)
- C6orf15 (chromosome 6 open reading frame 15)
- H2BC8 (H2B clustered histone 8)
- TAF1A (TATA-box binding protein associated factor, RNA polymerase I subunit A)
- ALDH9A1 (aldehyde dehydrogenase 9 family member A1)
- CHD4 (chromodomain helicase DNA binding protein 4)
- ALDOA (aldolase, fructose-bisphosphate A)
- FBXO11 (F-box protein 11)
- OXSM (3-oxoacyl-ACP synthase, mitochondrial)
- PSRC1 (proline and serine rich coiled-coil 1)
- NR1I2 (nuclear receptor subfamily 1 group I member 2)
- ASCL1 (achaete-scute family bHLH transcription factor 1)
- RNH1 (ribonuclease/angiogenin inhibitor 1)
- ABCA1 (ATP binding cassette subfamily A member 1)
- TCTA (T cell leukemia translocation altered)
- KAZN (kazrin, periplakin interacting protein)
- BTN3A2 (butyrophilin subfamily 3 member A2)

Down-regulated or lower (31):
- C2 (complement C2)
- CBS (cystathionine beta-synthase)
- FAM234B (family with sequence similarity 234 member B)
- CXCR3 (C-X-C motif chemokine receptor 3)
- CDK13 (cyclin dependent kinase 13)
- IGFBP2 (insulin like growth factor binding protein 2)
- UBE3C (ubiquitin protein ligase E3C)
- ATAD2 (ATPase family AAA domain containing 2)
- EPB41L1 (erythrocyte membrane protein band 4.1 like 1)
- CD7 (CD7 molecule)
- CFLAR (CASP8 and FADD like apoptosis regulator)
- PRKCD (protein kinase C delta)
- BZW1 (basic leucine zipper and W2 domains 1)
- RAI14 (retinoic acid induced 14)
- RLBP1 (retinaldehyde binding protein 1)
- BCAR3 (BCAR3 adaptor protein, NSP family member)
- URI1 (URI1 prefoldin like chaperone)
- CLDN15 (claudin 15)
- LDAH (lipid droplet associated hydrolase)
- ARHGAP11A (Rho GTPase activating protein 11A)
- ANXA11 (annexin A11)
- COX7C (cytochrome c oxidase subunit 7C)
- EHBP1 (EH domain binding protein 1)
- DDX31 (DEAD-box helicase 31)
- AGXT (alanine--glyoxylate aminotransferase)
- ARF3 (ARF GTPase 3)
- ZNF821 (zinc finger protein 821)
- GMNN (geminin DNA replication inhibitor)
- TCP10L (t-complex 10 like)
- MAIP1 (matrix AAA peptidase interacting protein 1)
- C1orf35 (chromosome 1 open reading frame 35)
